# SMYD5

Organism: Homo sapiens
Source: CM4AI KOLF21J CRISPRi Gene Perturbation Atlas, Harmonizome

Up-regulated genes (234):
ACSM1, ADGB, ALKBH7, AMN, ANGPTL5, ANKRD34A, ANKRD53, ANKRD61, ANXA8L1, APOL6, ARHGAP20, ARRB2, ASH1L, ASZ1, ATP6V0D1, AVP, AWAT1, B4GALNT1, BBC3, BLTP3A, BRICD5, C11orf16, C16orf78, C17orf58, C1QL3,
C3orf80, C5orf46, C7orf33, C8orf89, CAMLG, CAPRIN2, CASP2, CASR, CATSPERD, CCDC197, CCDC78, CCR3, CCR6, CDKN1B, CENPH, CFHR3, CLDN11, CLDN2, CLEC2B, CNTNAP3B, COPS8, COX8C, CPO, CPS1, CRISP1,
CRISPLD2, CRYBB3, CYP27B1, DCPS, DDTL, DERPC, DEUP1, DNAAF1, DNAI7, DOCK1, DOLPP1, DRD5, DSG4, DUSP26, EDN1, EFHD2, EIF3J, EIF4G2, ELMOD1, ELOB, EPCIP, EPGN, ERI1, ERICH6B, EXOC3L1,
F8, F8A1, FAM107A, FAM186A, FAM187B, FAM216B, FAM240C, FCMR, FFAR4, FGD2, FGF6, FGF9, FGFBP1, FMO1, FOSB, FOXG1, GABRD, GLYATL1B, GMCL2, GOLGA6B, GOLGA6L7, GPR33, GPR37L1, H1-0, HAO2,
HIC1, HIPK4, HOXA3, HTR3C, IBSP, IGFL4, INHA, ISL2, JHY, KCNA5, KCNE1, KCNJ5, KCTD5, KIAA1210, KIF19, KLHL1, LATS2, LBHD2, LDHC, LETMD1, LIME1, LITAFD, LRRC74B, LRRFIP1, LTBP2,
MEFV, MID2, MORN5, MPPE1, MYOM2, NAIP, NBN, NDST4, NHLH2, NPFFR1, NPIPB8, NPRL3, NR0B1, NR1I3, NWD2, OGN, OLAH, OLFM4, OOSP4A, OR14A16, OR2T8, OR51I2, OR56A4, OR56B4, OR7C1,
OTUD7A, OXER1, P3R3URF, PAX7, PCDHGB1, PDCD1LG2, PFKFB2, PITX1, PLAAT2, PLEKHM1, PLIN2, POTEF, POU4F1, PP2D1, PPP2CB, PPTC7, PPY, PRAM1, PRDM16, PRH2, PRR15L, PSD2, PSORS1C1, PSTPIP1, PTPN20,
RTP3, S100A14, SAG, SAMD11, SELP, SEZ6L, SHCBP1L, SHISA8, SIGLECL1, SIM1, SIM2, SIX1, SLC17A3, SLC2A5, SLC30A4, SLC46A2, SLC52A3, SLC6A7, SLC7A4, SMC2, SMIM36, SNRPA1, SPATA22, SPINK4, SPMAP1,
SPMIP11, SPMIP9, SQOR, STAP1, STOX1, SUMF1, SUN3, SYT5, TACR1, TBX1, TDRD10, TIGD3, TLX2, TMEM171, TMEM176B, TP53I13, TRIM16, TRPM2, TRPM8, UAP1L1, UBA3, UBL4B, UGGT1, UPB1, VIPR1,
VSIR, VTN, WDR35, WNT3A, ZBTB32, ZC3H12D, ZNF324B, ZNF556, ZNF76
